Organism: Homo sapiens
Source: Harmonizome dataset LINCS L1000 CMAP CRISPR Knockout Consensus Signatures
Set type: gene perturbation
Association: gene-gene associations by differential expression of gene A following perturbation of gene B
Measurement: gene expression by L1000 assay

Increased expression (249):
ID1, KRT19, SFRP1, CYCS, KRT7, PLAT, TNS3, CPB1, OGN, DLK1, KRT18, SIRT3, SFRP4, ANPEP, EPHX1, SERPINE2, DHRS2, VCAM1, ADCY9, LAMP5, PLS3, ITGAE, FGFR3, ELN, LRRC17,
ENC1, KIF20A, TSPYL5, HHEX, SNRPB, UAP1, P3H2, AMIGO2, RHOBTB3, PRPS2, PDE10A, COQ8A, PEG3, PPP1R3C, BICC1, PDGFD, TUBB6, NR2F1, HGF, LDOC1, TSPAN5, SLIT2, UBR7, LYN, FBN2,
THY1, C7, LYPLA1, CCNB1, DEPTOR, THAP11, MBNL1, PLXNC1, EOLA2, ADGRL2, HGSNAT, DNAJA3, COL14A1, EREG, LY6E, SERPINA1, CEP55, EOLA1, NID2, PDGFRL, MGAT2, CDC20, NBL1, PDGFC, MXRA7,
HS3ST1, TBL1X, RAP2A, ADRB2, LMO2, KRT8, THBS4, ISLR, ADK, FKBP14, FSTL1, COMP, TENT4A, MEST, TNNI2, PLK2, MB, NDP, MGP, SETBP1, EML3, CYP4B1, GALNT3, MARCKS, GPX7,
SOX2, DIRAS3, NT5DC2, JCAD, LEPR, PHACTR2, BCAT2, TACSTD2, SQOR, RNF130, PTGIS, ABHD17A, NR2F2, BGN, TMT1A, TBC1D9B, PSMD2, TRAPPC4, TFPI2, CDKN3, RRBP1, FBXO21, BMP4, CILP, GPX1,
ECHDC2, FLRT2, OMD, MAGED1, TGFBR2, SLBP, COL4A3, CISD1, PLAGL1, MBL2, ZNF264, CDH11, SRPRA, GEMIN4, COL16A1, LGR4, TGFBI, PMM2, CDCA4, GUCY2C, TPSAB1, ASPN, COL9A3, NETO2, MEIS2,
TAX1BP3, PDPK1, VDAC3, MCM6, ZBTB38, EFEMP1, COL4A6, SEMA3C, BCL7B, TIMM17B, CDKN2C, DNAJC15, BNC2, PSCA, GALNT1, RTL8C, TMSB15A, NFIC, NUCKS1, GAS1, NSDHL, ADI1, TIMP3, BEX3, TAGLN,
TRPC1, IRAK1, CD320, FDX1, NELL1, NXN, PAFAH1B1, COBLL1, UPK1A, ZNF532, HAUS7, GNA15, CHKB, KANK2, REXO2, SLC16A4, KIF5C, GLS, ISYNA1, DBF4, RGS16, YAP1, LOXL2, IL1R1, TLE2,
ABCC3, NUDCD3, NUSAP1, RNF4, PWP1, NIT1, MMP2, ALB, GABRE, PIMREG, HMGN3, TSEN34, TMEM109, CAMKK2, DDR2, S100A6, S100A2, DIXDC1, RGS5, RPS6KA5, RGS13, TLCD3A, FN1, GSPT2, TRIM24,
PCNA, PCYOX1, LDB2, HMGB3, NLRP2, ECHDC3, SMURF2, PENK, PIGG, BIRC2, EDNRA, TRMT61B, CAVIN2, ANP32E, STEAP3, MCM5, RPA3, DCHS1, LRP3, SLC25A32, MCUB, TACC3, TBX3, HAUS3

Decreased expression (249):
ATF3, APOD, RCAN1, KLF4, ADM, AQP3, IFI27, SCGB2A2, SLC1A1, ZIC1, S100A7, ISG20, IER5, CYP1A1, SERPINA3, GRB7, CASP10, NRN1, H1-2, CSRP2, SELL, ITGA6, CD52, RGCC, CXCL1,
LGALS4, H2AC6, CALML5, ACKR3, TFF1, NELL2, ABLIM1, CTSS, GPA33, AKR1B10, GSDMB, TRIM2, S100A9, CD59, PPP1R15A, LCP1, PDE4B, CHAC1, LAMP3, MMP3, LCN2, CRELD2, XIC, HOXB7, ZYX,
FABP4, ZMAT3, PIP5K1B, VWA5A, IFITM1, PSAT1, KRT14, C14orf132, TNC, ATF4, GADD45A, SPINK2, HSPB1, RNASET2, DUSP10, DNAJB2, CXCL14, TUBB2A, CD27, NEDD9, IVNS1ABP, INAVA, NFIL3, PALLD, PTHLH,
BCL2A1, MVP, NCF2, F2RL1, CA2, IER3, MAP1LC3B, MED1, CXCR4, MMP12, KRT20, MREG, SLAMF1, LRP4, USP18, CCN2, BCAT1, BAALC, PCK1, ARG1, H2BC5, EGR3, PRAME, KLK5, DDX11,
S100A8, IGLL1, FABP1, DAXX, MCL1, FOSL1, H2BC12, GEM, EDN3, LY96, RHOB, PIK3CA, CXADR, PCGF2, CFTR, SAV1, PI3, CD58, SCGB1D2, ATP10B, PGAP3, LAMC2, MUC13, IQCK, PRR7,
FXYD3, ALDH5A1, PTP4A1, ABHD4, ETHE1, CXCL8, ALOX5AP, RPL36, ARL4A, CHMP5, CFDP1, CXCL11, HMGA1, NVL, FBXW7, TDO2, SSX1, STMN2, UBE2L6, DNTT, IL1B, CDKN1A, S100A12, NEBL, VSNL1,
NT5E, THEMIS2, ISG15, C1orf115, LMCD1, MAPKAPK2, RHOF, EEF1A2, ADA, PRSS21, PSAP, CD48, HCP5, ATP1A1, LORICRIN, EFNA1, ADH1B, TLE1, BTG1, CLCA4, KLK8, SOX9, IFI44, ZFP36, AKAP12,
PPIC, LIMK2, RPL14, TFF3, HSPA2, SLC44A4, UBE3C, GIMAP4, KLK10, CYTIP, APOBEC3A, TUFT1, TFRC, CEACAM1, ADAMDEC1, PROM1, REG3A, FLNC, PMAIP1, CEACAM5, ARID5B, DSG1, PLA2G2A, UGT2B17, NRCAM,
CLCA2, ABITRAM, IRS2, ARAP2, TPD52L1, FERMT2, CD99, TNFRSF17, KRT2, CALML3, SFN, REV3L, STOM, ATP6V0D1, PSMB8, MICB, GCNT3, TUBA4A, CLCA1, KLF10, GAD1, GALNT7, TBXA2R, SLAMF7, FTH1,
POU2AF1, ATP9A, HPS4, CDH17, CXCL6, CLIC5, RAG1, H2BC9, KRT1, SLC26A3, CEMIP, SMPDL3A, UBE2J1, COG2, CLEC2B, VNN1, IFRD1, PLTP, NUDT9, ACTB, RELN, AP1S2, SLC6A14, ITM2C

Set: ANXA5
annexin A5. The protein encoded by this gene belongs to the annexin family of calcium-dependent phospholipid binding proteins some of which have been implicated in membrane-related events along exocytotic and endocytotic pathways. Annexin 5 is a phospholipase A2 and protein kinase C inhibitory protein with calcium channel activity and a potential role in cellular signal transduction, inflammation, growth and differentiation. Annexin 5 has also been described as placental anticoagulant protein I, vascular anticoagulant-alpha, endonexin II, lipocortin V, placental protein 4 and anchorin CII. The gene spans 29 kb containing 13 exons, and encodes a single transcript of approximately 1.6 kb and a protein product with a molecular weight of about 35 kDa. [provided by RefSeq, Jul 2008] (NCBI Entrez Gene Database, 308)
Link: https://ncbi.nlm.nih.gov/gene/308
